Organism: Homo sapiens
Source: Harmonizome dataset LINCS L1000 CMAP Chemical Perturbation Consensus Signatures
Set type: small molecule perturbation
Association: gene-small molecule associations by differential expression of gene following small molecule perturbation
Measurement: gene expression by L1000 assay

Increased expression (58):
- KIT (KIT proto-oncogene, receptor tyrosine kinase)
- TMEM45A (transmembrane protein 45A)
- ZDHHC6 (zDHHC palmitoyltransferase 6)
- ZNF586 (zinc finger protein 586)
- PTPN13 (protein tyrosine phosphatase non-receptor type 13)
- HSPD1 (heat shock protein family D (Hsp60) member 1)
- TMPRSS11D (transmembrane serine protease 11D)
- FRMD1 (FERM domain containing 1)
- IL16 (interleukin 16)
- EIF6 (eukaryotic translation initiation factor 6)
- ZNF750 (zinc finger protein 750)
- CD1A (CD1a molecule)
- SLC13A3 (solute carrier family 13 member 3)
- MAP7 (microtubule associated protein 7)
- SYCP2 (synaptonemal complex protein 2)
- XRCC5 (X-ray repair cross complementing 5)
- CA12 (carbonic anhydrase 12)
- LPAR3 (lysophosphatidic acid receptor 3)
- CRABP2 (cellular retinoic acid binding protein 2)
- RPL23A (ribosomal protein L23a)
- HOXC6 (homeobox C6)
- NCAPH (non-SMC condensin I complex subunit H)
- FLRT3 (fibronectin leucine rich transmembrane protein 3)
- IMPA2 (inositol monophosphatase 2)
- ELF5 (E74 like ETS transcription factor 5)
- GNAS (GNAS complex locus)
- BICD2 (BICD cargo adaptor 2)
- CLCA2 (chloride channel accessory 2)
- ZNF551 (zinc finger protein 551)
- RPL4 (ribosomal protein L4)
- AQP3 (aquaporin 3 (Gill blood group))
- PRODH (proline dehydrogenase 1)
- TIAL1 (TIA1 cytotoxic granule associated RNA binding protein like 1)
- CHRND (cholinergic receptor nicotinic delta subunit)
- IRX5 (iroquois homeobox 5)
- DR1 (down-regulator of transcription 1)
- BMP3 (bone morphogenetic protein 3)
- NFATC3 (nuclear factor of activated T cells 3)
- NLRP1 (NLR family pyrin domain containing 1)
- TRPV2 (transient receptor potential cation channel subfamily V member 2)
- AUTS2 (activator of transcription and developmental regulator AUTS2)
- ZNF93 (zinc finger protein 93)
- DDX18 (DEAD-box helicase 18)
- SLC25A3 (solute carrier family 25 member 3)
- SEC23IP (SEC23 interacting protein)
- LDB1 (LIM domain binding 1)
- LY6D (lymphocyte antigen 6 family member D)
- CYB5R2 (cytochrome b5 reductase 2)
- IFT56 (intraflagellar transport 56)
- ZNF253 (zinc finger protein 253)
- ARR3 (arrestin 3)
- SP140L (SP140 like nuclear body protein)
- CYP2R1 (cytochrome P450 family 2 subfamily R member 1)
- EXPH5 (exophilin 5)
- KRT6B (keratin 6B)
- LRAT (lecithin retinol acyltransferase)
- RPL38 (ribosomal protein L38)
- PPM1E (protein phosphatase, Mg2+/Mn2+ dependent 1E)

Decreased expression (49):
- PSME1 (proteasome activator subunit 1)
- CCNB1 (cyclin B1)
- CUX2 (cut like homeobox 2)
- TLR4 (toll like receptor 4)
- BTBD8 (BTB domain containing 8)
- MRPS16 (mitochondrial ribosomal protein S16)
- NDUFAF5 (NADH:ubiquinone oxidoreductase complex assembly factor 5)
- NPTXR (neuronal pentraxin receptor)
- RFPL1S (RFPL1 antisense RNA 1)
- APOL6 (apolipoprotein L6)
- CMKLR1 (chemerin chemokine-like receptor 1)
- PCDH7 (protocadherin 7)
- ACACA (acetyl-CoA carboxylase alpha)
- APOL2 (apolipoprotein L2)
- TSPAN15 (tetraspanin 15)
- IFIT2 (interferon induced protein with tetratricopeptide repeats 2)
- CCRL2 (C-C motif chemokine receptor like 2)
- ITPK1 (inositol-tetrakisphosphate 1-kinase)
- BCL2L14 (BCL2 like 14)
- RAD17 (RAD17 checkpoint clamp loader component)
- PLCB3 (phospholipase C beta 3)
- CYP7A1 (cytochrome P450 family 7 subfamily A member 1)
- ETV7 (ETS variant transcription factor 7)
- SOX17 (SRY-box transcription factor 17)
- IL15RA (interleukin 15 receptor subunit alpha)
- GBP1 (guanylate binding protein 1)
- ITIH2 (inter-alpha-trypsin inhibitor heavy chain 2)
- GCKR (glucokinase regulator)
- BASP1 (brain abundant membrane attached signal protein 1)
- B3GALT4 (beta-1,3-galactosyltransferase 4)
- EVI5 (ecotropic viral integration site 5)
- VNN1 (vanin 1)
- APOLD1 (apolipoprotein L domain containing 1)
- MTMR11 (myotubularin related protein 11)
- C3AR1 (complement C3a receptor 1)
- COL4A5 (collagen type IV alpha 5 chain)
- SORBS1 (sorbin and SH3 domain containing 1)
- LY6H (lymphocyte antigen 6 family member H)
- TRIM15 (tripartite motif containing 15)
- DES (desmin)
- ASGR1 (asialoglycoprotein receptor 1)
- ARHGEF3 (Rho guanine nucleotide exchange factor 3)
- CXCL11 (C-X-C motif chemokine ligand 11)
- CENPO (centromere protein O)
- IKBKG (inhibitor of nuclear factor kappa B kinase regulatory subunit gamma)
- SLCO2B1 (solute carrier organic anion transporter family member 2B1)
- SREBF1 (sterol regulatory element binding transcription factor 1)
- FOSL2 (FOS like 2, AP-1 transcription factor subunit)
- ADAM9 (ADAM metallopeptidase domain 9)

Gene list: BRD-K94312010
